# CPC019 HEPG2 6H-BRD-K17953061-10.0

Organism: Homo sapiens
Source: Enrichr library LINCS L1000 Chem Pert
Set type: genes differentially expressed after treatment with a drug or compound
Resource: https://clue.io/

Up-regulated or higher (105):
- ABCC5 (ATP binding cassette subfamily C member 5)
- ACAA2 (acetyl-CoA acyltransferase 2)
- ADAP1 (ArfGAP with dual PH domains 1)
- ADD3 (adducin 3)
- ADRA1A (adrenoceptor alpha 1A)
- AHCYL2 (adenosylhomocysteinase like 2)
- AMHR2 (anti-Mullerian hormone receptor type 2)
- ANAPC5 (anaphase promoting complex subunit 5)
- APAF1 (apoptotic peptidase activating factor 1)
- AQP7 (aquaporin 7)
- ARHGAP19 (Rho GTPase activating protein 19)
- ARHGAP22 (Rho GTPase activating protein 22)
- ATP12A (ATPase H+/K+ transporting non-gastric alpha2 subunit)
- BRD4 (bromodomain containing 4)
- CDC42EP4 (CDC42 effector protein 4)
- CHRNA2 (cholinergic receptor nicotinic alpha 2 subunit)
- CLN8 (CLN8 transmembrane ER and ERGIC protein)
- CLOCK (clock circadian regulator)
- CMAS (cytidine monophosphate N-acetylneuraminic acid synthetase)
- COCH (cochlin)
- COL4A3 (collagen type IV alpha 3 chain)
- COMMD8 (COMM domain containing 8)
- COPZ1 (coat protein complex I subunit zeta 1)
- CRTAP (cartilage associated protein)
- CTRB2 (chymotrypsinogen B2)
- DECR2 (2,4-dienoyl-CoA reductase 2)
- DHX38 (DEAH-box helicase 38)
- DICER1 (dicer 1, ribonuclease III)
- DPT (dermatopontin)
- DTNA (dystrobrevin alpha)
- DTX2 (deltex E3 ubiquitin ligase 2)
- DUSP7 (dual specificity phosphatase 7)
- EPB41L1 (erythrocyte membrane protein band 4.1 like 1)
- FERMT2 (FERM domain containing kindlin 2)
- GJB3 (gap junction protein beta 3)
- GSAP (gamma-secretase activating protein)
- GUF1 (GTP binding elongation factor GUF1)
- HACL2 (2-hydroxyacyl-CoA lyase 2)
- HAVCR1 (hepatitis A virus cellular receptor 1)
- HIC2 (HIC ZBTB transcriptional repressor 2)
- HMGA2 (high mobility group AT-hook 2)
- HNRNPL (heterogeneous nuclear ribonucleoprotein L)
- HTR5A (5-hydroxytryptamine receptor 5A)
- HUS1 (HUS1 checkpoint clamp component)
- IGFALS (insulin like growth factor binding protein acid labile subunit)
- IGFBP6 (insulin like growth factor binding protein 6)
- IL15 (interleukin 15)
- IL16 (interleukin 16)
- IQCH (IQ motif containing H)
- IQGAP1 (IQ motif containing GTPase activating protein 1)
- ITFG1 (integrin alpha FG-GAP repeat containing 1)
- KAZALD1 (Kazal type serine peptidase inhibitor domain 1)
- KCNK5 (potassium two pore domain channel subfamily K member 5)
- KDM4B (lysine demethylase 4B)
- KIAA0894
- KIF22 (kinesin family member 22)
- KIF3B (kinesin family member 3B)
- KLK13 (kallikrein related peptidase 13)
- KRT4 (keratin 4)
- LOX (lysyl oxidase)
- MAPRE3 (microtubule associated protein RP/EB family member 3)
- ME2 (malic enzyme 2)
- MSX1 (msh homeobox 1)
- MVB12B (multivesicular body subunit 12B)
- NR0B1 (nuclear receptor subfamily 0 group B member 1)
- NR0B2 (nuclear receptor subfamily 0 group B member 2)
- NR3C1 (nuclear receptor subfamily 3 group C member 1)
- NRP1 (neuropilin 1)
- NRXN2 (neurexin 2)
- NTRK2 (neurotrophic receptor tyrosine kinase 2)
- OCEL1 (occludin/ELL domain containing 1)
- P2RY14 (purinergic receptor P2Y14)
- PEX5 (peroxisomal biogenesis factor 5)
- PIP (prolactin induced protein)
- PIP4K2A (phosphatidylinositol-5-phosphate 4-kinase type 2 alpha)
- PLPBP (pyridoxal phosphate binding protein)
- POLR1HASP (POLR1H antisense, pseudogene)
- PRPF18 (pre-mRNA processing factor 18)
- PRR5 (proline rich 5)
- PTPRC (protein tyrosine phosphatase receptor type C)
- PTPRJ (protein tyrosine phosphatase receptor type J)
- RRN3 (RNA polymerase I transcription factor RRN3)
- SEC63 (SEC63 protein translocation regulator)
- SLC25A46 (solute carrier family 25 member 46)
- SNHG20 (small nucleolar RNA host gene 20)
- TAF1D (TATA-box binding protein associated factor, RNA polymerase I subunit D)
- TALDO1 (transaldolase 1)
- TANC2 (tetratricopeptide repeat, ankyrin repeat and coiled-coil containing 2)
- TBX10 (T-box transcription factor 10)
- TCF12 (transcription factor 12)
- TGM2 (transglutaminase 2)
- ULK2 (unc-51 like autophagy activating kinase 2)
- WSB1 (WD repeat and SOCS box containing 1)
- YME1L1 (YME1 like 1 ATPase)
- ZCCHC24 (zinc finger CCHC-type containing 24)
- ZFAND5 (zinc finger AN1-type containing 5)
- ZNF839 (zinc finger protein 839)
- ZNF84 (zinc finger protein 84)
- ZNF93 (zinc finger protein 93)
- ZNHIT1 (zinc finger HIT-type containing 1)
- ZNRF4 (zinc and ring finger 4)
- ZP2 (zona pellucida glycoprotein 2)
- ZPBP (zona pellucida binding protein)
- ZRSR2 (zinc finger CCCH-type, RNA binding motif and serine/arginine rich 2)
- ZYX (zyxin)

Down-regulated or lower (98):
- ABCA1 (ATP binding cassette subfamily A member 1)
- ABCF1 (ATP binding cassette subfamily F member 1)
- ACOX3 (acyl-CoA oxidase 3, pristanoyl)
- ACTN2 (actinin alpha 2)
- ADAMTSL3 (ADAMTS like 3)
- AKT2 (AKT serine/threonine kinase 2)
- ANXA11 (annexin A11)
- APEH (acylaminoacyl-peptide hydrolase)
- APOC4 (apolipoprotein C4)
- APOE (apolipoprotein E)
- APPBP2 (amyloid beta precursor protein binding protein 2)
- ARHGAP25 (Rho GTPase activating protein 25)
- ARHGAP35 (Rho GTPase activating protein 35)
- ARHGEF7 (Rho guanine nucleotide exchange factor 7)
- ARID5B (AT-rich interaction domain 5B)
- ARL4D (ARF like GTPase 4D)
- ASB1 (ankyrin repeat and SOCS box containing 1)
- ASGR2 (asialoglycoprotein receptor 2)
- ATP8A1 (ATPase phospholipid transporting 8A1)
- AUP1 (AUP1 lipid droplet regulating VLDL assembly factor)
- BAG4 (BAG cochaperone 4)
- BBX (BBX high mobility group box domain containing)
- BMP15 (bone morphogenetic protein 15)
- BRCA2 (BRCA2 DNA repair associated)
- BTG3 (BTG anti-proliferation factor 3)
- CALML5 (calmodulin like 5)
- CARMIL1 (capping protein regulator and myosin 1 linker 1)
- CASP3 (caspase 3)
- CCDC93 (CCC complex scaffolding subunit CCDC93)
- CCL19 (C-C motif chemokine ligand 19)
- CCL5 (C-C motif chemokine ligand 5)
- CCND3 (cyclin D3)
- CCT8 (chaperonin containing TCP1 subunit 8)
- CD6 (CD6 molecule)
- CEP83 (centrosomal protein 83)
- CEP85 (centrosomal protein 85)
- CHI3L1 (chitinase 3 like 1)
- CHMP6 (charged multivesicular body protein 6)
- CNIH1 (cornichon family member 1)
- CNTLN (centlein)
- COG7 (component of oligomeric golgi complex 7)
- COPZ2 (coat protein complex I subunit zeta 2)
- CSNK2A1 (casein kinase 2 alpha 1)
- DAXX (death domain associated protein)
- DDR2 (discoidin domain receptor tyrosine kinase 2)
- DNAJA3 (DnaJ heat shock protein family (Hsp40) member A3)
- DR1 (down-regulator of transcription 1)
- DSN1 (DSN1 component of MIS12 kinetochore complex)
- EED (embryonic ectoderm development)
- EHMT1 (euchromatic histone lysine methyltransferase 1)
- EIF3M (eukaryotic translation initiation factor 3 subunit M)
- ESRRA (estrogen related receptor alpha)
- EXOC3 (exocyst complex component 3)
- FAM13A (family with sequence similarity 13 member A)
- FBXL12 (F-box and leucine rich repeat protein 12)
- FBXO9 (F-box protein 9)
- FGFR2 (fibroblast growth factor receptor 2)
- FKBP4 (FKBP prolyl isomerase 4)
- FNBP1 (formin binding protein 1)
- FNDC3A (fibronectin type III domain containing 3A)
- FOXA2 (forkhead box A2)
- FOXO1 (forkhead box O1)
- FPGS (folylpolyglutamate synthase)
- GATA3 (GATA binding protein 3)
- GH1 (growth hormone 1)
- GOSR2 (golgi SNAP receptor complex member 2)
- GPX7 (glutathione peroxidase 7)
- HADHB (hydroxyacyl-CoA dehydrogenase trifunctional multienzyme complex subunit beta)
- HCG4B (HLA complex group 4B)
- HDAC6 (histone deacetylase 6)
- HLA-DQB1 (major histocompatibility complex, class II, DQ beta 1)
- HROB (homologous recombination factor with OB-fold)
- ICAM3 (intercellular adhesion molecule 3)
- JADE2 (jade family PHD finger 2)
- JMJD6 (jumonji domain containing 6, arginine demethylase and lysine hydroxylase)
- KIAA0753 (KIAA0753)
- KIF14 (kinesin family member 14)
- KLF3-AS1 (KLF3 antisense RNA 1)
- KLHL21 (kelch like family member 21)
- LY75 (lymphocyte antigen 75)
- MIR9-1HG (MIR9-1 host gene)
- MNAT1 (MNAT1 component of CDK activating kinase)
- NALF2 (NALCN channel auxiliary factor 2)
- NMT1 (N-myristoyltransferase 1)
- OPLAH (5-oxoprolinase, ATP-hydrolysing)
- OXCT1 (3-oxoacid CoA-transferase 1)
- PSMD2 (proteasome 26S subunit ubiquitin receptor, non-ATPase 2)
- PTK2B (protein tyrosine kinase 2 beta)
- PYGL (glycogen phosphorylase L)
- RNH1 (ribonuclease/angiogenin inhibitor 1)
- SH3BP5 (SH3 domain binding protein 5)
- SLC5A6 (solute carrier family 5 member 6)
- SMNDC1 (survival motor neuron domain containing 1)
- SYPL1 (synaptophysin like 1)
- TMEM97 (transmembrane protein 97)
- TOMM70 (translocase of outer mitochondrial membrane 70)
- UBE2J1 (ubiquitin conjugating enzyme E2 J1)
- ZNF586 (zinc finger protein 586)
